# BRD-K08247496

Organism: Homo sapiens
Source: Harmonizome dataset LINCS L1000 CMAP Chemical Perturbation Consensus Signatures
Set type: small molecule perturbation
Association: gene-small molecule associations by differential expression of gene following small molecule perturbation
Measurement: gene expression by L1000 assay

Increased expression (204):
PRKACA, BSCL2, SMARCD2, PYCR1, P3H2, IGLL1, RNPEP, MGST2, RNASET2, IL23A, ANKRD13C-DT, TSGA10, AP1M2, MAP3K5, NBPF10, SCPEP1, CDC34, OAZ2, GPX4, SNPH, ZER1, SLC16A3, UBXN6, CBS, CLCA4,
SUGP1, TYK2, AP2M1, POLDIP3, PRKCSH, MAP2K2, SSNA1, PGAP4, DNMT1, SSBP3, ERMP1, DNAJC4, PNPLA2, POMZP3, CARD9, BAIAP3, NRXN1, GAS6, SNU13, MYBPH, KCNQ1, CCDC81, PBXIP1, VAV1, TADA2A,
SYNGR3, NLRP2, IFT122, ZMYND10, GLE1, NUPR1, GCAT, ZBBX, RIBC2, TAF10, GDF3, IQCE, SLC6A8, STARD3, LGALS9, ASIC3, CHD8, TUBBP5, TAF15, ZNF528, BBC3, FARP1, ECSIT, ACADVL, WBP2,
GNG3, C1QTNF1, SPINT2, GPR183, PLAAT4, C22orf46P, ENTREP1, SLC1A1, COX8A, OGFOD2, OXTR, GABRB1, OAZ3, PEX6, CCNO, DOHH, CLXN, CAPN1, FOXJ1, PSMD3, PRPF8, CCDC33, PICALM, HLA-DMA, FTH1,
DNAAF1, ZFYVE9, DIRAS3, SNF8, ADAM5, MLYCD, EFCAB6, PIERCE1, SPOCK2, TUBGCP2, RPS6KB1, NALF2, CYP11B2, MICALL2, SERGEF, RXRA, P2RY1, DNAH6, KCNN2, MT3, CD180, TADA3, CPSF4, RBM47, TRPV6,
ARHGAP22, DCAF11, MECR, POM121L9P, CLEC4M, PPP1R26, CSN1S1, CIZ1, ZNF34, WIPI2, BMP7, CAPNS1, FAM90A1, GALNT3, UCP1, NLRP3, TMEM132A, DNM2, GPRIN2, GYS1, KIAA0930, KCNN3, PARD3, HLCS, CD44,
DTNA, NCKAP1L, POLR2E, SAE1, RANGAP1, SUSD4, TRIM28, TAAR5, NME3, GABBR2, S100A8, DEPTOR, PITPNC1, GSTM2, EXT1, LDHC, CDK12, CYB5R3, RNF40, KDM5B, CD101, CD207, TAX1BP3, SAMHD1, KCNB1,
SIPA1, EIF3G, HLA-E, NIPAL3, SNTA1, CLSTN1, CMTR1, DNAI7, DENND2B, GIPC1, KCNJ6, TSNAXIP1, LAT2, RNASE6, AP3B2, DDB1, KPNA1, ACVR2B, TMED9, PIEZO1, CBY1, DNAH7, SLC25A23, PPDPF, HLA-DRB6,
GLB1L2, PSAP, PAK4, NSFL1C

Decreased expression (199):
MFAP4, SEM1, DKK2, HSD11B1, ROCK2, SERTAD3, FAT4, CCN2, TSPAN3, GPR153, CCN4, PBK, CD34, F2RL1, CTSK, RDH14, PTPRD, FKBP14, FASTKD2, GCFC2, SOWAHC, FEZ2, PTCD3, NAB1, FGB,
TBCA, LAMB1, HOMER1, TTR, JMJD1C, DUSP6, MFAP2, CDO1, COL2A1, SLC26A2, GPR20, NEDD4, SNX7, GABRA5, PTGIS, DUSP11, F2R, TM2D3, EPYC, ALAS1, MRPS30, SLC20A1, PDE1A, EEF1E1, ZWILCH,
SOCS2, AMBP, FGL1, REV1, PDPN, ITGAV, ALG5, ADAM12, FBLN5, MCTS1, HAT1, SERPINA6, APOC3, FKBP3, GSTO1, SERTAD2, STRN3, SCCPDH, HOXA2, UBE2D2, CEL, DDN, IL6ST, TFPI, DKK1,
UBE2N, GGH, FABP4, HMG20A, FBLN2, NCK2, FNDC3A, ODR4, ANKRD28, PAH, ASPN, TEFM, LRRC20, SERPINA10, STK10, CYP27A1, SNRPG, SLC10A3, FMR1, F9, ORM1, LYPLA1, CACNA1G, NUP37, TRMT61B,
ADH5, MRPS31, TPBG, ACADM, SLC19A3, STXBP6, PSMA5, FZD1, HOXA4, ACAA2, KPLCE, CDH11, SLC25A32, SUCLG1, SERPINC1, GTF3C3, SERPINF1, F12, TM4SF1, FGFR1, PPP1R16B, PCK1, CALD1, VPS54, AGGF1,
ANO2, TAF9, PKN2, PIGH, B4GALT6, RMDN1, ANO1, MMP2, FGA, DCTN6, COQ10B, MDH1, RWDD3, LIF, RBMS1, WDR12, ETNK2, NUP54, XRCC4, CYTL1, IGF2BP3, DNAJC9, AADAC, DGUOK, SEC23A,
HTR2B, ELN, BHMT2, UBL4A, CPB2, AQP9, NDUFS1, ANXA3, PMS1, CFHR5, DACT1, PRPH2, BDH2, ZBTB1, H2BC9, COL13A1, FRZB, TGFB3, MAIP1, MRPL19, FARS2, CHMP2B, COX7C, PCDHA5, VCPKMT,
RBFA, MMD, GAS7, APOA2, TM2D1, MTX2, RARA, SULT2A1, GALNT6, TSC22D2, ABCC6, PARPBP, IGF1, LCE2B, VBP1, KERA, SH3PXD2A, ST20, EBLN2, SLC15A1, EGR4, COL5A1, SPC25, GHR
